Acyclovir-980 mg/kg in Saline-Rat-Liver-1d
Rattus norvegicus, Enrichr library DrugMatrix

Set type: genes differentially expressed in rat or human cells and tissues after a compound
Resource: https://ntp.niehs.nih.gov/drugmatrix/

Up-regulated or higher (262):
Zfp469, Agxt2, Spp2, Nr1i2, Snx5, Ssr2, Pkdcc, Gda, Prelid1, Ghdc, Ethe1, Slc6a13, Asic3, Foxa3, Sert1, Secisbp2l, Tacr1, Smagp, Akap4, Hibadh, Pgk1, Hspa5, Snw1, Ca3, Crot,
Tgoln2, Ppp1ca, Sdcbp, Sdf4, Marchf6, Snx3, Fabp2, Lman1, Plpp3, Adora3, Shfl, LOC685548, Ssx2ip, Sub1, Strip1, Cideb, Gjb1, Vmp1, RGD1309362, Pck1, Adamts1, Ebpl, Atp13a1, Scn4a, Mgat3,
SULT1C1, Mif, Maf, Prap1, Col18a1, Uqcrc2, Psme4, Capn15, Arf4, Srd5a1, Zfx, Cyb5a, Ebf1, Vkorc1, Fam91a1, Idi1, Pklr, Pabir1, Mfsd2a, Hspa13, Abi1, Capn6, Cyb5b, Insig2, Cops9,
Atp6v0e2, Kcng1, Atp2b1, Psme2, Rab5if, Sar1b, Txn1, Tln2, Pcmtd2, Rdh16, Zfyve21, Atp5mc2, Nqo1, Mmp2, Smpd1, Bmp1, Zfp354a, Gabarap, Slc38a3, Dmgdh, Rrp15, Mrps7, LOC120102456, Slc10a1, Mrps35,
Sc5d, Clu, Lrp6, Mag, Tfg, Proc, Mgst1, Immt, Nfib, Ppa1, Ibsp, Zfhx4, Adtrp, Acsl4, Cth, Pigr, Gstm1, C1qbp, Akr1d1, Prodh1, Prkar2b, Asgr1, Cisd3, Inhbe, Popdc2,
Wbp1l, Hmga2, Tollip, Tmbim6, Fkbp1a, Mrfap1, Col26a1, Lcat, Fads1, Dapk1, RGD1564906, Havcr1, Tstd3, Rnf5, Map3k12, Tmed9, Med1, Dusp7, Cope, Tsen34, Rpl6, Hadhb, Nlgn2, Lypla2, Nptxr,
Herpud1, Ppp2r1b, Fmo5, Atp5mc1, Papss2, Smad5, Rita1, Guk1, Cept1, Rad23b, Depp1, Ankrd13c, Rpp25l, Cnnm3, Vps51, Glul, HSD3B, Grhpr, Mrps5, Abhd8, Cd74, Aldh3a2, Pdlim1, Msmo1, Ddx6,
Papss1, Aox1, Vegfa, Apoa5, Gpm6a, Gstt3, Acy1, Cyp2c11, Dusp3, Enpp1, Serpina3c, Sult2a1, Ldhal1, Rnasek, Tsku, Lamp1, Dync1i2, Faap24, Pfdn5, Hal, Chst10, Hspa8, Mrpl50, Ebp, Sec11a,
Mst1, Mpc1, Irf2bpl, Sephs2, Alcam, Tmem248, Slc40a1, Cycs, Psmd2, Cxhxorf38, Tsc22d1, Mxd4, Banf1, Avpr1a, Sult1e1, G3bp2, Trappc2, Dnajc12, Pcca, Pcbp1, Akr1c14, Creg1, Hp, Dhtkd1, Cdk9,
Glod5, Ada, Tat, Acsm2, Psma1, Gucy1b2, Hspe1, Cyp1a2, Tob2, Pecr, Sema6a, Psmd6, Vps25, Cxxc5, Bpnt1, Gck, Nipsnap3a, Trim11, Adi1, Gstcd, Rcbtb2, Ugt2b15, Clpx, Rbpms2, Maob,
R3hdm1, Gne, Tfrc, Cyp2c6, Cdc42, Cyp2c22, Mtarc1, Apcs, Atp6ap2, Ivns1abp, Enpp3, LOC120101643

Down-regulated or lower (338):
Cd302 Pts Sec22b Mrpl30 Map2k5 Slco2b1 Rpl32 Osgin1 Sdc2 Tmem50a Mtarc2 Emc3 Atp5mc3 Cox19 Msrb1 Fkbp11 Cfi Use1 Serpina3n Cstb Calm2 Slc19a2 Dynlt3 Rdh7 Slc22a1
Tfam Cdo1 Rdh11 Acadm Bsg Cp Kcna2 C18h18orf32 Kat2b Azgp1 Nfyc Mrpl14 Adra2b Hacl1 Bzw1 RGD1565157 Tmed7 Atp6v1c1 Tmem97 Cyp2f4 Fst Nudt7 Timm13 Tm4sf4 As3mt
Fabp1 Rab38 Icam1 Acadvl Bnip3l Pccb Tmem126a Sod2 Dmac1 Fbp1 Tmem256 Yrdc Vrk3 Nit2 Fcgrt C17h6orf62-ps1 Tmem176a Pmvk Hacd2 Tars1 Stmn1 Acox2 Cavin3 Naxe C5l1
Tmem14c Rab29 Pgrmc1 Slc22a7 Cyp7a1 Cox7b Lamtor1 Vps29 Ugdh Prodh2 Ndufb8 Swi5 Tmt1a Upb1 Prdx4 Usp7 Mrpl11 Nrep Ftcd Prdx1 Hexa Stac3 Serping1 Abcc6 Mrpl28
Rbp1 Itpa Eif2s1 Slc27a2 Fahd1 Uqcrh Pemt Eef2 Fgb Mrpl9 Vtn Ndufb5 Rnase4 Cmbl Numb Pttg1ip Spcs3 Rnls Dhrs1 Derl1 Nsun2 Polr2g Akr1a1 Acyp1 Anapc2
Prph Hao2 Aqp5 Osbpl9 Bola1 Pfkfb1 Pdia3 Sparc Echs1 Tmem223 Ube2j2 Rps17 Mrps23 Rps19 Hspb3 Slc39a8 Rpl10 Mgmt Slpi Ang Anapc11 Jtb Adhfe1 Snx24 Fmc1
Acads Mrpl17 Atp6v0b Dio1 Rab17 Prkd3 Etfb Eif2s2 Gc Retsat Pc Ndufb7 Pbld1 Rrp7a C1h11orf58 Apoa2 Dpys Eci3 Orm1 Selenop Ppp1r3c Ip6k1 Pah Pnp Adh1c
Psmb7 Mrps18b Gbe1 Apoc1 Stat2 Ldha Samm50 Peli1 Prdx2 Acaa2 Gnmt Sod1 Bckdhb Hadh Tbca Esd Nipsnap1 Marveld1 Eef1e1 Rps3a Apoa1 Isca2 Dnase1l3 Mrps33 Mterf4
Psma5 Slc2a2 Grpel1 Ei24 Rpl10a Acox1 Enpp2 Vdac3 Uqcc2 C1h9orf85 Scp2 Gnb1 Serpina3m Dnajc15 Alad Pxmp4 C9 Mgat4b Cyp2a2 G0s2 Trap1 Tst Tnfaip1 Khk Rpl35a
Rps11 C3 Ciao2a Acadl Amfr Ndufa10l1 Ift38 Dhrs3 Psmg1 Rab11a Naxd Cpt1a Slc25a3 Chdh Sdhb Itih3 Nrbp2 Lrp1 Pdk1 Psme1 Rcl1 Acaa1b Rraga Psma6 Smim7
C5h1orf50 Wfdc2 Kmo Selenow Fahd2a Cpb2 St3gal6 Bet1 Psmc4 Hrg Gsta2 Tubb4b Hsd17b2 Ivd Adra1b Atp5po Arg1 Pon1 Fads2 Acly Rps10 Mat2b Usp3 Tmed2 Hmgn1
Csde1 Ccl6 Haao Tpt1 F10 Psmb3 Ndufb10 Arhgef28 Cebpa Cul3 Qprt Cyp2e1 Furin Smpdl3a Ctsh Atp5f1c Comt Fasn Cyp3a18 Fth1 Rnaset2 Uso1 Uox Echdc2 Reep6
Babam2 Urah Abcb11 RGD1565889 Tmem150a Sumo3 Ugp2 Dram2 Psmc2 Serpina10 Pxmp2 Rps15 Asgr2 Aadat Nr0b2 Pth2r Dnajc3 Serpind1 Aadac Alb Mcee Rpl12 Nedd4 Apoe Vdac2
Zfp36l1 Aif1 Rps20 Slc22a18 Atp5f1a Eef1b2 Rpl39 Gdf15 Mat1a Rps6 H1f0 Nit1 Rnf10
